Gene set: WH-4023
Species: Homo sapiens
Database: Enrichr library LINCS L1000 Chem Pert Consensus Sigs
Set type: genes differentially expressed after treatment with a drug or compound
Resource: https://maayanlab.cloud/sigcom-lincs/#/Download

Up-regulated or higher (249):
CFD, RPA3, AIMP1, MRPS33, C3, TCIM, CD163, MRPL42, IRAK3, SLPI, SLC24A3, COA1, MSRB2, ARHGAP6, CLDN10, CLU, MGP, MPC1, ACYP2, GLRX, THYN1, TYROBP, LSM2, WWOX, ZNF226,
CXCL8, CHN2, NAMPT, AKR1C3, CSGALNACT1, CHI3L2, COMMD3, PDE4D, LACTB2, NDN, FYB1, CCNB2, BST2, MANSC1, PSMB9, MDK, ARHGDIB, ALDH9A1, CNOT4, FGF13, CYBA, KYNU, HSPA14, CD14, FCGR2A,
TRIM14, DCN, CXCL1, TNFAIP6, POLR2G, NNMT, AKAP7, TACSTD2, ROBO1, PSMA3, S100A11, ADH5, PROM1, WASHC4, LTF, ITM2A, IQGAP2, TRIM38, HLA-DMB, PAAF1, SRGN, SFRP1, SLC25A37, MRPL46, PIGP,
SNAPC5, PLAAT4, CSTA, ADI1, CFI, DLK1, TMEM223, MRPL22, TMEM176B, PCLAF, NUP37, TFF1, LEF1, ITGAM, PTER, AGR2, CHRDL1, B4GAT1, TPRKB, IFIT1, TCN1, COPS4, LUM, FMO1, SPON2,
CCR1, PDZK1IP1, FCER1G, PHYH, AIF1, SERPINB9, OLFM4, BMI1, CXCL5, NQO1, HMMR, CASP1, APOBEC3G, RFX5, NDUFB3, POP5, IFIT5, GPX1, GEMIN6, SEPHS1, MGST2, MS4A4A, PRDX2, COL4A5, IFI30,
GAS1, TMEM258, IFITM3, APIP, MYL6B, FRZB, IFNGR1, ANXA6, ALOX5, GABRP, MUC5B, MNDA, ZNF32, HOXA5, PUDP, EIF5A, CYBB, SERPINA1, APOD, SMARCD3, COMMD10, CRYZ, NSL1, POLE2, CD53,
CLEC7A, RARRES1, KCNJ16, TST, PGD, CPVL, LSM3, TNFSF13, VCAN, TXNIP, FPR1, SAP30, NKX3-1, MAGEA12, FXYD3, COL1A2, RFC3, ALOX5AP, TMEM176A, CTSC, PSMB8, ATP5F1C, PDE4B, HOXC6, SNRPG,
GNE, CTSS, C3AR1, TNFSF10, TFPI, CXCL10, TLR3, AGA, ARL6IP5, S100A8, ALG5, S100A12, IKZF1, LYZ, MAIP1, F13A1, TIMM9, PPA2, ENTPD1, PTTG1, IFITM2, SCGB2A2, NTS, MRPL33, RNASE2,
SNX10, ARHGEF6, ATRAID, ITGB3BP, EFCAB11, LPAR6, PEMT, S100P, DNAJC12, S100A9, NOVA1, RPL26L1, PIP, COQ2, SLC25A12, SUB1, SALL2, NME5, LY86, ELOVL6, CFB, CLGN, CBR3, NME4, STAR,
UCP2, DPYD, OAS1, CETN2, SLC2A10, IFI44L, IFITM1, PNMA8A, RTP4, LIPT1, HBB, SDHD, NMI, SUV39H1, FTO, UXT, TESC, DMAC2L, COX7B, POP4, MS4A6A, NDUFB5, FDX1, PRIM1

Down-regulated or lower (248):
ABCC1, ACKR3, ACTN1, ACTN4, ADM, AHNAK, AHNAK2, AK4, AKAP9, ALCAM, AMIGO2, AMOTL2, ANKLE2, ARID1A, ASAP2, ATF3, ATP13A2, ATP2B4, ATP9A, AUTS2, BAIAP2, BCAM, BICD2, BMP2, BRD4,
BTG3, CADM1, CAPN15, CAPRIN2, CAVIN1, CDC42BPB, CDH1, CDKN1A, CHAC1, CHFR, CHGA, CKB, CLDN4, CLIC4, CLTB, CLTC, COL9A3, COMP, CORO1A, CRCT1, CRLF1, CSRP1, CST6, DCBLD2, DDX3Y,
DLC1, DNAJB2, DRAP1, DSP, DUSP14, DUSP2, DUSP7, DYNC1H1, EDN1, EFNB2, EGFR, EGR3, EHD2, EIF1AY, EIF3B, ELF4, ELN, EMP1, ENAH, ENO2, EPB41L4B, EPHA2, ESRP1, EZR, F2RL1,
F3, FABP4, FADS3, FAT1, FGFR3, FLG, FLNA, FLNB, FOSB, FOSL1, FOXD1, FOXG1, FSCN1, FSTL3, FUT1, GADD45A, GADD45B, GAL, GAS6, GATA6, GDPD3, GLS, GOLGA3, GPRC5A, GRB7,
GTF3C1, HBEGF, HMOX1, HSPA1A, HSPA2, HSPG2, ID1, ID2, ID3, IER3, IGF2R, INHBA, ITGA5, ITPR3, JAG1, JAK1, JUN, JUNB, JUND, JUP, KANK1, KDM3A, KDM5D, KLF10, KLF4,
KLF6, KLK10, KLK5, KLK7, KRT14, KRT16, KTN1, L1CAM, LHFPL2, LIF, LMNA, LRRC15, LTBP2, MACF1, MAFF, MALL, MAP7D1, MAPK1, MAST3, MFAP5, MGAT4B, MGLL, MGRN1, MICAL1, MICAL2,
MICAL3, MPRIP, MYC, MYH9, MYO10, MYO1B, MYO1E, MYO9B, NCOR2, NDRG1, NDRG4, NEFM, NETO2, NKX2-1, NOTCH1, NPC1, NPIPA1, NRG1, NUAK1, NXN, OLFML2A, OSBPL10, OXSR1, PAWR, PCK1,
PDLIM7, PEA15, PEG10, PHLDA2, PI4KA, PLEC, PPARD, PPP1R15A, PPP2R5E, PRSS3, PTGS2, PTHLH, PVR, PXDC1, PXN, RBM6, REC8, RGS20, RIPK4, RPL10, RPS4Y1, RPS6KA3, RUBCN, SCG5, SDC4,
SEMA3C, SERPINB2, SERPINE1, SLC20A1, SLC2A1, SLIT3, SMAD3, SMAD7, SMTN, SNRNP70, SOX17, SOX9, SPINK1, SPTAN1, SST, STC2, STX1A, SWAP70, SYNPO, TCF4, TENT4A, TFRC, TGFBI, TGFBR2, THBS1,
TIMP3, TNK2, TPM1, TRIO, TSC22D2, TUBB2A, TUBB3, TUBB4B, TUFT1, TXNRD1, UBR5, UCHL1, ULK1, USP7, VCL, VEGFA, WDR1, WSB2, YEATS2, YWHAH, ZFHX3, ZFP36, ZFP36L1
